Silenced gene: METTL16
Species: Homo sapiens
Database: CM4AI KOLF21J CRISPRi Gene Perturbation Atlas, Harmonizome

Up-regulated genes (214):
DOK2 PCDHGC5 CPO CFAP157 RXYLT1 PGM5 PRG4 PRRC2A HSPB6 METTL6 GPR183 CYP4F12 ROM1 RHCE SELENON AMIGO2 CSNK2A2IP STRA8 OTOP3 PTGER1 ITGBL1 ADAMTSL2 NLRC5 KCNE3 DQX1
ADGRB1 UAP1L1 MEP1B SPTBN5 HTR3E FMOD GPR83 POTEI IRX5 RUNX3 PCDHA7 SLC9A2 CNBD1 CCDC17 SLC39A4 ZC3H12D RPL38 DDX43 KDF1 MS4A13 TNFSF13 FUT7 BTC IL18R1 ZNF235
AMN APOL3 CLEC18A WFDC11 RAET1G LDLRAD2 ANKS4B MSLN SLCO1C1 GJB1 LRRD1 MRPL55 NOTCH2NLR UGT2A1 IGSF21 TMDD1 ACKR1 BATF3 DOK5 MAG GALP PCDHGB5 UBXN10 ZSWIM2 AICDA
OR1L6 OSGIN1 OTUD6A SNAI2 B3GNT8 CCDC178 GEMIN6 OR2AT4 SENP2 MROH2A OR14A16 ACAN AVPR1B NUPR1 PCDHGB4 CCDC83 PSD3 MXD3 GJD3 SMPD3 TRPC5OS NFATC3 CFAP184 NTN5 OCM
DMGDH CLEC1A GATA1 RASSF10 ASPA ABR COL9A2 SLC1A2 ABHD3 RAD9B CUX1 SLC22A9 SLC6A4 FIGLA SDSL EDC3 PITX3 GPRC6A EBF4 PGBDF TBX15 ZACN MYOT UBR1 YWHAQ
NXPE1 PLAAT2 SERPINB5 EBI3 SPATA22 MOV10L1 TRIM50 SYNDIG1 PMCH CAMK1D INTS14 TOMM20L LGALS12 HBG2 SLC46A3 LDB3 MUCL1 PNMA6F DAO REN RERGL NPPB QNG1 DYNAP RBP4
DHRS4L2 BEST3 RHCG PIM2 UGT1A8 CHRD SKOR2 GAPVD1 NUDT18 SLC30A2 TNFSF15 TPTE2 F5 PTBP2 SHPK PTH1R NLRP6 EQTN CALY MBOAT4 GDPD3 GALNT5 BHMT2 SLC17A8 IL36R
FOXC1 MAMLD1 ARHGAP40 KLLN ZC3H11B MAB21L2 FGF9 USHBP1 SLC7A4 HERC2 KRT81 NME8 DPPA3 CAGE1 RNF39 RNF224 KATNBL1 KCNA6 HIPK4 ZSCAN16 KLK6 CREG2 GPR61 VN1R2 AOC1
FAM135B ARSF NKTR OR2L3 CRYGA TMEM86A SERPINB3 CBX8 SSR2 ST6GALNAC2 MYL12B SKA3 IMPG2 AFF2
